Organism: Homo sapiens
Source: Enrichr library LINCS L1000 Chem Pert
Set type: genes differentially expressed after treatment with a drug or compound
Resource: https://clue.io/

Up-regulated or higher (50):
- OXCT1 (3-oxoacid CoA-transferase 1)
- KLHL21 (kelch like family member 21)
- HCG4 (HLA complex group 4)
- GREM2 (gremlin 2, DAN family BMP antagonist)
- VIPAS39 (VPS33B interacting protein, apical-basolateral polarity regulator, spe-39 homolog)
- CDKN2D (cyclin dependent kinase inhibitor 2D)
- FPR3 (formyl peptide receptor 3)
- ABCF3 (ATP binding cassette subfamily F member 3)
- RFX5 (regulatory factor X5)
- GPATCH8 (G-patch domain containing 8)
- CD55 (CD55 molecule (Cromer blood group))
- C9 (complement C9)
- CXCR1 (C-X-C motif chemokine receptor 1)
- SNCA (synuclein alpha)
- ATP9B (ATPase phospholipid transporting 9B)
- PHGDH (phosphoglycerate dehydrogenase)
- CHIC2 (cysteine rich hydrophobic domain 2)
- GATA3 (GATA binding protein 3)
- BTC (betacellulin)
- DPY19L2P2 (DPY19L2 pseudogene 2)
- DAXX (death domain associated protein)
- ESS2 (ess-2 spliceosome associated protein)
- GABRR2 (gamma-aminobutyric acid type A receptor subunit rho2)
- CDHR1 (cadherin related family member 1)
- EVA1B (eva-1 homolog B)
- ARRB2 (arrestin beta 2)
- FAM13A (family with sequence similarity 13 member A)
- CCL5 (C-C motif chemokine ligand 5)
- GNAQ (G protein subunit alpha q)
- PIGB (phosphatidylinositol glycan anchor biosynthesis class B)
- BABAM2 (BRISC and BRCA1 A complex member 2)
- EGFR (epidermal growth factor receptor)
- AP3S2 (adaptor related protein complex 3 subunit sigma 2)
- EGR4 (early growth response 4)
- AZI2 (5-azacytidine induced 2)
- MLLT11 (MLLT11 transcription factor 7 cofactor)
- LYRM1 (LYR motif containing 1)
- ASGR2 (asialoglycoprotein receptor 2)
- HEMK1 (HemK methyltransferase 1, mitochondrial release factors N(5)-glutamine)
- ATXN7L1 (ataxin 7 like 1)
- HESX1 (HESX homeobox 1)
- ATAT1 (alpha tubulin acetyltransferase 1)
- PCM1 (pericentriolar material 1)
- HNRNPH2 (heterogeneous nuclear ribonucleoprotein H2)
- TP53 (tumor protein p53)
- AKT1 (AKT serine/threonine kinase 1)
- BAX (BCL2 associated X, apoptosis regulator)
- CAPRIN2 (caprin family member 2)
- SCP2 (sterol carrier protein 2)
- TMEM258 (transmembrane protein 258)

Down-regulated or lower (76):
CXCR4 RREB1 PDE4DIP PRR14 EHBP1 KRT31 PYY TIMP3 IMPDH1 NPEPL1 NRSN2 PKLR IER3IP1 ENDOU CLOCK MOCS2 DCAF11 HTR3A LOXL2 PHC1 DNMT1 IREB2 CUL9 IKBKB PGAM1
KDM4A POU4F2 KRAS HSPG2 SPICE1 IL12A PTPRC PPP1CA HTR2C NFATC4 COCH CAPZA2 SYT11 L1TD1 TAF6 KRT16 TBX10 DTX2 ING1 CCNE2 ARHGEF18 NPY IL22RA1 TM4SF1 TAPBPL
IL16 ZWINT OAT RPA1 L1CAM REEP4 DLEC1 H2BC8 NPM1 LIMCH1 CALU NAV2 NRTN TGFBR2 WFDC8 VEGFA NR4A3 PRKCI GNPAT PPIA PPFIBP2 CASP1 ZWILCH PATZ1 NRP1
BNIP3

Set: CPC013 VCAP 24H-BRD-A93015352-10.0
